Organism: Homo sapiens
Source: Harmonizome dataset Tahoe Therapeutics Tahoe 100M Perturbation Atlas
Set type: drug perturbation
Association: gene-drug perturbation associations by differential expression of gene following drug perturbation
Measurement: gene expression by RNA-seq

Increased expression (100):
PDE4D, GDA, DST, PDLIM5, PDE10A, PCBP3, CDH11, CD55, PITPNC1, EPB41L3, KYNU, PDE3A, SMOC1, P3H2, PM20D1, ADAMTS6, DOCK5, ADGRD1, ZEB2, SAMD4A, DCBLD2, SRGAP1, PLCB1, RASSF8, COL5A2,
ATP2B1, PSD3, DOCK4, SLC39A8, FMNL2, FNDC3B, AKAP13, ZSWIM6, SLC2A13, TFPI, CHL1, SMAD2, NTN4, CTNND2, RTN1, ITPRID2, HERC4, GLIS3, SDK1, VCL, COL4A6, PPFIBP1, MCL1, BMP6, AUTS2,
CHD1, COL4A5, NCAM1, PTEN, TBC1D8, NCOR2, NHS, CSGALNACT1, HDAC4, BCAR3, FNDC3A, PHLDB2, SLC7A2, CRIM1, NEK7, ARHGAP29, RAB31, GPC6, TBXT, CD109, WWTR1, EPC2, DNER, MACF1, CDH13,
SPOCK1, EPHA4, AGTPBP1, AGAP1, CTSC, ANKRD36, CTIF, COL8A1, IGFBP3, RAB3B, FAM107B, ATXN1, INTS6, SERPINB11, VMP1, PDE7B, RPL3, PTPRM, MYPN, SNCA, MYH9, TGFBR1, HIVEP2, ZNF644, PDE1A

Decreased expression (100):
GAPDH, HSP90B1, HSPA5, FN1, NAMPT, TMSB10, VIM, FTL, TXNRD1, TPT1, CYP1B1, PTMA, HSPD1, MDM2, RPS24, RPLP1, RPS6, NUCKS1, HSP90AA1, HSP90AB1, NAP1L1, PABPC1, RPL23, RPLP0, LDHA,
RPL35A, RPL12, NDRG1, RPS4X, TFPI2, GNAS, S100A6, RPS8, CANX, S100A10, RPL26, EIF1, ACTG1, PGK1, EIF4A1, SCD, BZW1, EEF2, ANXA2, VDAC1, TM4SF1, RPL31, RPL36A, RPS21, HNRNPA2B1,
RPL34, POLR2A, PDIA3, RACK1, PKM, RPS19, TAF1D, RPL37A, RPS27A, ANXA1, TNPO1, RPL7A, ENO1, DDIT4, PTGR1, LOC112694756, NCOA7, RPL38, RPS23, RPL19, RPL11, RPL37, KPNB1, RPL9, SLC25A5,
SRGN, ABL2, RPL5, RPS3, HLA-B, GPRC5A, LMAN1, RPLP2, YWHAE, MORF4L2, RPL36, ERO1A, RPS25, RPL35, RPS16, ARF1, RPS12, RPS27, TMSB4X, RPS14, B2M, SERBP1, IFIT3, BZW2, SQSTM1

Set: Vismodegib_NCI-H460
Vismodegib perturbation in NCI-H460 cell line (Tahoe Therapeutics)
